Organism: Homo sapiens
Source: Enrichr library Sciplex Drug Perturbation Signatures 2025
Set type: genes differentially expressed after treatment with a drug or compound
Resource: https://jaspar.elixir.no/

Up-regulated or higher (500):
SPATA6L, FCGBP, XIAP, ITM2B, SLK, TXN2, ITSN2, UBE2D2, DYM, FOSL1, NAA38, GABARAPL1, MON2, BRWD1, SYAP1, PICALM, HERC4, ARID2, KLHL5, ANKMY1, TTLL10, RARRES1, ALCAM, PRKD3, PTPRK,
TRIO, PROCR, HNF4G, RPS6KA3, SIRT2, ANKRD28, GAREM1, OPHN1, AUTS2, PROC, EYA4, ATXN1, CAB39, ENSA, NR4A3, UNC5D, CACNA2D1, CP, MKLN1, LIPH, GPRC5A, USP25, SMOC1, RAP1B, FGD6,
FN1, SIL1, STK39, MBNL1, GRB14, SCMH1, NR4A1, SEPTIN6, CBFA2T2, TNPO1, NCOA3, NDUFAF6, PSEN1, DCAKD, TSEN2, ZMYM4, MMAB, LANCL1, TFDP2, TOR1AIP1, PPP6R3, SYT17, MCTP1, B4GALT1, WDR73,
CCDC97, ZDHHC20, NAMPT, SQSTM1, NTN4, MFSD11, TMEM260, FOXO1, ELF2, MACF1, EHBP1, ZFP36L2, SH3PXD2B, LGR4, MYO5C, TNFAIP1, LARS1, SNTB1, ATE1, CYP20A1, NLN, FOXN3, ARHGAP18, TSPAN14, RICTOR,
CCNJL, FBXO17, ARHGEF12, SLC7A11, HMGCS1, DDX3X, GOLPH3, ACOT9, NEDD4, RILPL1, PCNX2, ABCC3, N4BP2L2, RPS7, ZNF207, ATXN3, RC3H2, GPCPD1, KYAT1, THSD7A, PLA2G4A, IL15, BICDL1, PPARG, CAMK2D,
PTK2, KLF6, TRPM7, PTPN12, GATAD2B, PLPP3, ASAP1, KYNU, HOMER2, MAST4, SNX8, FOSB, CLIP2, COQ10B, ERC2, FOXO3, XPO4, DNAH14, TJP1, EPHX1, TBK1, TACC2, LONP2, PI4KA, YARS1,
SPAG1, NFX1, RNASE1, TTC28, PDIA3, FAM177A1, ZBTB20, R3HDM2, TBC1D32, PAFAH1B2, KIF13A, NF1, MEF2A, MEF2D, SPAG9, NCOA7, SNAP25, NSMCE2, CYBRD1, FOXK1, NFAT5, LPGAT1, STAT1, GOLGB1, CD55,
PPP2R2C, LOC102724023, TOP2B, DENND5A, SNX1, UACA, TMEM117, MARK3, IDE, PDXK, PRTG, C1RL, PDE8A, NUMB, TMEM41B, NR3C1, ARF4, PHKA1, CASK, RIOK3, YWHAZ, SEPTIN11, SEMA3C, RSF1, FNDC3A,
FBXO33, CRLS1, NR1D2, LMBR1, ZHX2, KLHL24, VPS13C, FAR1, TPCN1, PDE7B, USP34, ARFGEF1, ERMP1, CREBRF, FHIT, EAPP, HLCS, ARHGAP12, TM4SF20, ALDH3B1, ABI2, CNTNAP3B, TXNRD1, MED13, DNMT3A,
DUSP5, HECW2, CAPN2, TNRC6B, RALGAPB, HEATR5A, SKIL, RAB11FIP3, FBXO11, IBTK, TACC1, FMNL2, IQCJ-SCHIP1, ZNF609, IGFBP3, MSRB3, HDAC8, PNISR, CCDC91, RNF170, TFPI, CIZ1, LRMDA, BMPR1B, GPHN,
WDR43, CCM2, RBM39, PLEKHA5, XRN1, SVIL, SLC22A3, EEFSEC, BNIP3L, CNTN1, CA12, NSD1, MYO9A, NEBL, ZBTB35, GLS2, SNRNP200, TLK2, TNFRSF10B, RAB11FIP1, APP, ZBTB1, QRICH1, COL4A3, HECTD4,
DOP1B, MAP3K14, KLF7, SLC11A2, ARHGAP32, USP40, NBEA, KMT2C, FAM222B, JDP2, SMYD3, MDM2, SLC4A7, TPM4, HIF1A, PTGS2, MAP4, NKTR, THSD4, SUMF1, NCOA6, NFE2L2, CDK19, MRTFB, CRK,
ARL15, SH2B1, CSGALNACT1, BICC1, SLC23A1, MAST2, CADM2, AKR1B1, HGSNAT, RAB7A, CYTH1, SLC17A5, SLC44A1, MYO1D, NR2C1, FAM53C, LDLRAD4, ABHD3, MAP2K4, ZC3H14, RNF115, TSC22D1, CPEB4, STYXL1, FGA,
PLPP1, RPRD2, SLC16A3, GCLC, HOOK3, LTBR, DIP2B, TTC39C, SPOP, SNTB2, KIAA1217, NR2C2, OSGIN2, HBP1, AKT3, SERPINE1, LRSAM1, CNOT1, NDUFS1, ZSWIM7, NGLY1, WASHC4, ZMAT4, TMEM65, SPPL3,
CLIP4, RPS6KB1, YBX3, TANC2, NBAS, TCP11L2, DTNB, PRKAR1B, CYFIP2, VTI1A, TGFBI, EGR1, PCMT1, ETNK1, NRG1, ERGIC1, ERCC6L2, CNNM2, FILIP1, BMPR2, INVS, ALDH3A2, PLD3, VPS8, SMAD2,
CALU, SGPP1, FGG, FBXW7, CHD1L, PTPRJ, BCL7A, EXOC6B, DNAAF9, EEA1, TRA2A, STRBP, ZCCHC7, SMOX, FBXL20, MAML3, ZFAND3, COPA, LTAP1, CNTNAP3, SANBR, WSB1, AKAP9, SMARCA1, TAF2,
CUX1, APPBP2, ADAM9, EVI5, AUH, SAMD4B, ABCC1, ATAD2B, SMIM14, FBXL17, PAPPA, LIMCH1, ARHGEF3, HIP1, YAP1, MAVS, PSAT1, FRMD3, MUC5B, UTRN, FNDC3B, TBCA, ITGAV, CYP24A1, BMERB1,
NOP53, SP3, EIF4G3, ENTPD5, CHGB, NCKAP1, USP53, ARID1B, CPEB2, ANKRD27, PMEPA1, SYNJ2, URI1, GLIS3, ASXL2, TCF12, LGSN, BCL2L13, RPAP2, RBFOX3, ABCC4, ARHGEF28, TRPC1, CARS1, CACNG8,
RFX7, KDM3B, UBR4, ETFA, EZH1, LRP10, ETF1, CAMK1D, GART, ZNF638, PELI2, RNF130, OGA, DHX32, USP54, STK24, VPS37A, DYNC2I1, PCDH9, SPIRE1, AK1, XPOT, NPLOC4, RRP12, UBR5,
FANCL, PCDHB16, CACNA1D, TUBB6, RPL5, CSTPP1, TMF1, DAPK1, PAQR5, CUL3, BCAS3, NR4A2, MINK1, TNFSF15, RERE, PACS1, TIPARP, FOXJ3, DIS3L2, PRXL2A, PIGL, RNF13, LITAF, CLU, PON2

Down-regulated or lower (499):
ABCC2, ACACA, ACAP2, ACSL3, ACTG1, ACTN1, ACTN4, ACTR3, ADGRA3, ADNP, AFF1, AGAP1, AGR2, AHCYL2, AHNAK, AKR1B10, AKR1C1, AKR1C2, AKR1C3, ALDH1A1, ALDH3A1, ANLN, ANP32A, ANXA1, ANXA2,
ANXA4, ARHGAP11A, ARHGAP11B, ARHGAP26, ARHGAP35, ASCC3, ASPM, ATAD2, ATG4B, ATP1B1, ATP2A2, ATP2B1, BAIAP2L1, BASP1, BAZ1B, BAZ2A, BDP1, BRAF, BRCA1, BRCA2, BRCC3, BRD4, BRI3BP, BSG, C2CD3,
CADM1, CALD1, CALM2, CALR, CAPNS1, CARHSP1, CBLL1, CCDC138, CCND1, CCT7, CD109, CD320, CD44, CDC42BPB, CDC42SE1, CDCA2, CDH17, CDK5RAP2, CEACAM6, CELF1, CEMIP, CENPF, CEP112, CEP128, CEP350,
CEP78, CHAF1A, CHD9, CIP2A, CKAP5, CLIP1, CMSS1, CMTM4, CNPY2, COASY, COBLL1, COPS3, COX4I1, COX6B1, COX8A, CPT1A, CRIM1, CRYBG3, CS, CSDE1, CSNK2A2, CYRIB, DARS1, DCAF5, DCAF6,
DCBLD2, DDTL, DENND5B, DGKD, DGLUCY, DHCR7, DHDDS, DHX36, DIAPH3, DNAJA3, DNM2, DNMBP, DNMT1, DST, DUSP16, E2F3, ECPAS, ECT2, EDN1, EEF1D, EEIG1, EFNA5, EIF3A, EIF3K, EIF4G1,
EIF5B, ELF3, EMC3, ENO1, EPB41L1, EPC1, EREG, EVA1C, EXT1, FAF1, FAM133B, FAM168A, FAM168B, FANCA, FANCD2, FANCI, FAT1, FBXO42, FBXW8, FHL2, FLNA, FLNB, FMN1, FOXM1, FRAS1,
FTH1, FTL, FTSJ3, GABRB3, GAPDH, GATAD2A, GBE1, GCNT2, GDI2, GGT1, GIPC1, GLMN, GLO1, GMDS, GNPDA1, GOLGA4, GPATCH2, GPATCH4, GPC6, GPRIN3, GPS1, GPS2, GPX2, GSTK1, H2AZ2,
H4C3, HACD3, HADHA, HDHD3, HDLBP, HECTD1, HM13, HNRNPR, HNRNPU, HP1BP3, HSP90AA1, HSP90AB1, HSP90B1, HSPA4, HSPD1, HUWE1, ICE2, IFT81, IGF2BP1, IGF2BP3, IL18, IMMP2L, INTS9, IQCB1, IQGAP1,
ITGA6, ITGB5, JMJD1C, KCMF1, KDELR1, KIF13B, KIF20B, KIF2C, KIF4A, KLF12, KNL1, KRT18, KRT19, KRT7, KRT8, KRT81, LAMC1, LAPTM4A, LARGE1, LARP4, LARS2, LCOR, LDHA, LDHB, LMNA,
LMNB1, LOC112694756, LRIF1, MAGED1, MAGI3, MAP7, MAPK6, MARCKS, MASTL, MCM4, MCM8, MCU, MDM4, MED13L, MEIS2, MELK, MESD, METAP2, MGAT5, MGST1, MGST3, MKI67, MLEC, MORC4, MOSMO,
MPG, MRPL30, MRPS11, MRPS34, MTPN, MUC5AC, MYO18A, MYO1E, NBEAL1, NCAPD2, NCLN, NCOR2, NEDD4L, NEDD9, NEIL3, NHP2, NHSL3, NOP58, NRCAM, NSD3, NUCKS1, NUP153, OAZ1, OSBPL10, P4HB,
PA2G4, PACSIN2, PATJ, PBX1, PBX3, PCBP2, PCCA, PCM1, PCNA, PDE10A, PDE3A, PDE4B, PDE8B, PDIA6, PFN1, PHACTR4, PHB2, PHF20L1, PIAS1, PIP4K2A, PKM, PLCB4, PLEC, PLEKHA7, PMVK,
PNKP, POLD2, POLK, POLR1A, POLR2L, POM121C, POU2F1, PPHLN1, PPIG, PPP3CA, PPP5C, PRC1, PRDX1, PRKCA, PRKDC, PRPF40A, PRR11, PRRC2C, PSMC4, PSMC5, PSMD1, PSMD11, PTEN, PTMS, PTPRA,
PTTG1IP, PUM2, QSER1, R3HDM1, RAB10, RAB27B, RAD51B, RASSF3, RBBP6, RBBP8, RBFOX2, RBL1, RBM25, RBM47, RECQL, RELCH, RGS3, RHEB, RNF213, RNF4, RNF43, ROBO1, RPL15, RPL19, RPL23A,
RPL28, RPL29, RPL32, RPL35, RPL36A, RPL36AL, RPLP0, RPLP1, RPLP2, RPN1, RPS11, RPS12, RPS14, RPS15A, RPS16, RPS19, RPS2, RPS21, RPS3, RPSA, RRBP1, RSL1D1, RUFY1, RUVBL2, S100A10,
SAMM50, SBF2, SCD, SDC1, SEC11A, SEC13, SELENOI, SEPTIN9, SERTAD2, SET, SF3B3, SH3RF1, SH3RF2, SIPA1L3, SLC12A2, SLC1A5, SLC25A12, SLC30A5, SLC35F3, SLC3A2, SLC41A2, SLC4A4, SLC6A4, SLC7A5, SMAD3,
SMARCC1, SMC4, SNRPA, SNRPB, SNW1, SOX4, SPTBN1, SPTLC2, SRBD1, SREBF2, SRPK1, SSH2, ST3GAL2, STAT3, STRN, STRN3, SUCLG2, SYNCRIP, SYNGR2, SYT1, TACC3, TAF15, TAF3, TAMM41, TARS1,
TAX1BP1, TBC1D22A, TBC1D8, TBL1XR1, TCOF1, TEAD1, TENM3, TGFB1, THOC2, THRAP3, TIMELESS, TK1, TKT, TLN1, TM4SF1, TMCC1, TMEM245, TMPO, TMSB10, TMSB4X, TMTC2, TMTC3, TOMM70, TOP2A, TOPBP1,
TP53I3, TPD52, TPI1, TPX2, TRAM1, TRAPPC9, TRIM37, TRNP1, TSKU, TSLIG1, TUBA1B, TUBB, TUBB4B, TUFM, TXNL4A, UBA1, UBA52, UBC, UBL4A, UGGT1, USP12, USP3, VAPA, VIM, VKORC1L1,
VPS13B, VPS72, VRK1, WDHD1, WDR12, WDR37, WDR62, WIPF2, WWC1, WWTR1, XPO1, XPO5, XRCC6, YEATS2, YWHAE, YY1, ZC3H3, ZC3HAV1, ZFAND5, ZFAND6, ZFR, ZMYND8, ZNF618, ZNRF3

Gene list: A549 SELISISTAT 10NM 72H
